Organism: Homo sapiens
Source: Enrichr library LINCS L1000 Chem Pert
Set type: genes differentially expressed after treatment with a drug or compound
Resource: https://clue.io/

Up-regulated or higher (96):
BSPRY, NUDT21, CACNA1I, APBB1, TGFB2, UBE3B, DICER1, ATP5MJ, ATRX, OGFRL1, PTK2B, ESR1, COPZ2, CCDC25, F11R, KLK2, KIF5C, TIPARP, IFNAR1, ARHGAP28, ENPP1, BCKDHB, REEP4, DNAJB4, RAB3GAP2,
CCDC59, CALU, DDB2, DR1, BAG3, CDC14B, AGK, COLQ, CRYGC, AP2S1, IL27RA, NABP1, ACSBG1, NR0B1, FAM149B1, COQ8A, APOE, SOX11, PKLR, GTSE1, NCKAP1, PNLIPRP2, ADAMTS7, MCTP1, HNF4G,
ATXN1, KLK13, B4GALT7, GK2, UBE2C, HBB, KLHL26, CD44, RREB1, HADH, GNG5, ASIC2, APMAP, ITGB3, AKR1B1, ADCK2, NR2F6, NPEPL1, RPA1, CEP135, LRP3, UTP14A, NR0B2, ATP2C1, LMTK1,
STIMATE, ZNF512B, PMPCA, PRL, TDP2, DSG2, ADCY2, AURKA, ACKR1, HSP90B1, FBL, MELK, PHKB, CRYGB, EN1, ARHGAP35, AK2, ABCF2, LHX1, MYOZ2, PPIL2

Down-regulated or lower (82):
CHP2, CAPNS1, PEBP1, PDE4DIP, CRISP3, INHBE, CD55, OPLAH, ATG12, AQP7, BLOC1S1, AKR7A3, TALDO1, DNAJC6, AAK1, BMAL1, ASAH1, PPP1R17, HESX1, COL4A3, CRYZ, HNRNPD, AZI2, ERGIC3, CHRD,
TMEM267, CDC14A, SNX11, GZMK, ASMT, ACO2, RPL23AP7, TP53BP2, APBB2, OGT, APEH, FOXG1, ITGA2B, BCL10, DNTTIP2, SUGCT, HTR3A, ANAPC5, PYY, BHMT2, CACNB1, ETF1, FH, KDSR, ADD3,
ALDOAP2, NPRL3, CDKN1C, B3GALT1, ATXN7L1, CREBZF, ALDH18A1, RRN3, CREBBP, PTGDR, CDC42EP4, DLD, CASP10, ATP6V1D, FEM1B, UBE3C, BFAR, CCNC, EBLN2, LINC00472, STX1A, BMP8B, HUS1, RPA1, ABCC5,
CDC5L, DDX19A, KCNN2, CYP39A1, PLEKHM1, LOC100508797, EIF4B

Gene set: CPC006 SKLU1 6H-mw-a1-12-10.0
